Organism: Homo sapiens
Source: Harmonizome dataset CMAP Signatures of Differentially Expressed Genes for Small Molecules
Set type: small molecule perturbation
Association: gene-small molecule associations by differential expression of gene following small molecule perturbation
Measurement: gene expression by microarray

Increased expression (99):
ADAP1 AKR1C1 ALS2CL ARC ARHGDIA ARHGDIG ARVCF ASPH B9D2 BGLAP BIN1 BTRC CAMSAP1 CD53 CLCN4 CNPY4 COPA CTNS CYLD DSCAM DTNA EGFR ELP1 EPOR ERCC5
ESRRA FBXO2 FBXO22 FLJ42627 FRK FZR1 GCNT1 GID4 GJB3 GM2A GNAQ GOLGA2 GON4L GPR87 HSF1 IRS2 KCNG1 KCNJ3 KCTD7 KLF9 LIME1 LMCD1 LRRC14 MCOLN1 MOCS1
NCBP1 NCOR2 NF2 NUMA1 PDLIM7 PER1 PHF3 PLCB1 PODNL1 POLL POLM PPARA PPFIBP2 PRDM2 PROS1 PRPF18 PRSS16 PTK6 PXN QKI RAD23B RBBP9 RCN3 REPS1 RND1
RPS2 RUNX1 SAYSD1 SBF1 SCD5 SH3BP2 SIK3 SLC2A11 SLC52A1 SOCS3 SOCS6 SSPN TBC1D19 TBC1D5 THNSL2 TK2 TNK1 TRIP11 TRPM4 TTC12 WDR59 XDH ZNF492 ZZEF1

Decreased expression (98):
- DPH2 (diphthamide biosynthesis 2)
- FGGY (FGGY carbohydrate kinase domain containing)
- TIGD6 (tigger transposable element derived 6)
- TMEM254 (transmembrane protein 254)
- SEMA4D (semaphorin 4D)
- USB1 (U6 snRNA biogenesis phosphodiesterase 1)
- IFNAR1 (interferon alpha and beta receptor subunit 1)
- ALKBH1 (alkB homolog 1, histone H2A dioxygenase)
- IL4R (interleukin 4 receptor)
- CLCN2 (chloride voltage-gated channel 2)
- PARG (poly(ADP-ribose) glycohydrolase)
- EPHA2 (EPH receptor A2)
- TTLL1 (TTL family tubulin polyglutamylase complex subunit L1)
- NEAT1 (nuclear paraspeckle assembly transcript 1)
- OR7E156P (olfactory receptor family 7 subfamily E member 156 pseudogene)
- ITGA5 (integrin subunit alpha 5)
- ZNF747 (zinc finger protein 747)
- LNPEP (leucyl and cystinyl aminopeptidase)
- LMO2 (LIM domain only 2)
- TBX19 (T-box transcription factor 19)
- ZNF606 (zinc finger protein 606)
- BCL11B (BCL11 transcription factor B)
- FAM186A (family with sequence similarity 186 member A)
- CNKSR1 (connector enhancer of kinase suppressor of Ras 1)
- PPIP5K1 (diphosphoinositol pentakisphosphate kinase 1)
- ZSCAN26 (zinc finger and SCAN domain containing 26)
- LHPP (phospholysine phosphohistidine inorganic pyrophosphate phosphatase)
- ZNF280D (zinc finger protein 280D)
- FAM86C1P (family with sequence similarity 86 member C1, pseudogene)
- GIT1 (GIT ArfGAP 1)
- APLP1 (amyloid beta precursor like protein 1)
- HOXC10 (homeobox C10)
- NKX3-2 (NK3 homeobox 2)
- LHX1 (LIM homeobox 1)
- FANCE (FA complementation group E)
- DOCK1 (dedicator of cytokinesis 1)
- SH2B3 (SH2B adaptor protein 3)
- FKBP10 (FKBP prolyl isomerase 10)
- H2BC4 (H2B clustered histone 4)
- PIM2 (Pim-2 proto-oncogene, serine/threonine kinase)
- GLS2 (glutaminase 2)
- GALK1 (galactokinase 1)
- TESK2 (testis associated actin remodelling kinase 2)
- LRP5 (LDL receptor related protein 5)
- PCDHB13 (protocadherin beta 13)
- KDM8 (lysine demethylase 8 (putative))
- RNF43 (ring finger protein 43)
- RNF39 (ring finger protein 39)
- MATK (megakaryocyte-associated tyrosine kinase)
- ACADSB (acyl-CoA dehydrogenase short/branched chain)
- APBB3 (amyloid beta precursor protein binding family B member 3)
- VIM (vimentin)
- MACO1 (macoilin 1)
- IFI6 (interferon alpha inducible protein 6)
- GSTCD (glutathione S-transferase C-terminal domain containing)
- SLC5A2 (solute carrier family 5 member 2)
- ZNF862 (zinc finger protein 862)
- PRPH (peripherin)
- NEO1 (neogenin 1)
- GPRASP3 (G protein-coupled receptor associated sorting protein family member 3)
- ZNF10 (zinc finger protein 10)
- PLCG2 (phospholipase C gamma 2)
- ZNF134 (zinc finger protein 134)
- KRT24 (keratin 24)
- ESRP2 (epithelial splicing regulatory protein 2)
- CIDEC (cell death inducing DFFA like effector c)
- BEX4 (brain expressed X-linked 4)
- H4C6 (H4 clustered histone 6)
- ZMYM3 (zinc finger MYM-type containing 3)
- RPAP2 (RNA polymerase II associated protein 2)
- RLN2 (relaxin 2)
- CUL9 (cullin 9)
- FLJ22184
- KRABD4 (KRAB domain containing 4)
- MTMR11 (myotubularin related protein 11)
- RELB (RELB proto-oncogene, NF-kB subunit)
- TTPAL (alpha tocopherol transfer protein like)
- HSD17B14 (hydroxysteroid 17-beta dehydrogenase 14)
- ZNF767P (zinc finger family member 767, pseudogene)
- SNHG3 (small nucleolar RNA host gene 3)
- STARD3 (StAR related lipid transfer domain containing 3)
- AFAP1 (actin filament associated protein 1)
- SIPA1L3 (signal induced proliferation associated 1 like 3)
- IRF9 (interferon regulatory factor 9)
- IFITM1 (interferon induced transmembrane protein 1)
- PLAT (plasminogen activator, tissue type)
- ZKSCAN3 (zinc finger with KRAB and SCAN domains 3)
- FBXO31 (F-box protein 31)
- CEBPA (CCAAT enhancer binding protein alpha)
- SCML2 (Scm polycomb group protein like 2)
- FURIN (furin, paired basic amino acid cleaving enzyme)
- ZNF506 (zinc finger protein 506)
- C14orf93 (chromosome 14 open reading frame 93)
- TMCC2 (transmembrane and coiled-coil domain family 2)
- DGAT1 (diacylglycerol O-acyltransferase 1)
- EXD3 (exonuclease 3'-5' domain containing 3)
- SERPINE2 (serpin family E member 2)
- HIVEP3 (HIVEP zinc finger 3)

Set: fluticasone-7348
